Organism: Homo sapiens
Source: Enrichr library RummaGEO DrugPerturbations 2025
Set type: genes differentially expressed after treatment with a drug or compound
Resource: https://rummageo.com/

Up-regulated or higher (913):
LIMD2, FCGR2C, CCL7, C1QL1, JAZF1, C11orf68, EIF3G, ABHD4, SRSF2, PDLIM2, PTMS, HLX, RNPEPL1, NGEF, RPL28, PIGQ, FAIM, RPS15, GLRX, MRPL12, SPCS1, NDUFS4, SLC67A1, MZT2B, FCHO1,
IRAK1, NRSN2, NSMCE1, SEPTIN9, LYRM4, DOCK2, SLC22A5, ADORA3, GREM1, CCL4, ANXA4, GINS1, RPS12, GALT, ISCA2, FZD2, HAO2, RMI2, RPL18, OAZ2, EIF5AL1, MCTS1, BAIAP2, IFIT1, UCP2,
ITGB1BP1, TAGLN2, IL4R, RPSA, MCUB, FAM3A, NENF, MFSD12, TSPAN33, DIPK1B, IDH2, CD24, SYT13, CD99, CHAF1B, MACROH2A1, DTYMK, PTTG1, CCDC74A, FURIN, TMEM54, BCL2L11, COCH, PAFAH1B3, GPX1,
CENPM, ACADS, RPLP2, DYNLRB1, SIGLEC9, HLA-DRB1, RPL37A, PDE6D, PAQR4, SNRPC, EEF1B2, DPYSL4, ENO3, HAPLN3, NNMT, GALNT14, SRRM5, HSPBP1, DLC1, CYB5A, UXT, AAMDC, CENPV, BPHL, DNPEP,
TRAPPC6A, NPC2, CCDC102A, CDH4, TLCD4, PSMC3, RPL39L, TM4SF20, COL5A1, MEX3B, C11orf86, HCN2, FCAMR, COA6, PYURF, CDK2AP1, VAMP3, B4GALNT4, HLA-C, CSRP2, TAX1BP3, SNRPB, VPS28, PLP2, SERPINE1,
CIRSR, BEX3, VSIG4, LDHA, GNG5, SIVA1, PRDX5, RPL8, CFAP410, HDGF, UBE2S, GAMT, OCIAD2, RECQL4, LILRA1, NDUFB6, GINS2, MALSU1, MIEN1, FABP5, PRKAR1B, RPL14, RPL23A, NASP, KXD1,
C19orf33, GPX4, SKA2, CCL2, RHOA, ARPC2, DPP7, MED31, BCAT2, SELENOO, HSPB8, TMEM37, MRC1, CCDC85B, HOXC9, HMOX1, HVCN1, METRN, ARL2, RBM3, LMNA, CTIF, ITGA11, CAMK2N1, PKM,
KIF20B, PKDCC, AGPAT2, MYOCOS, CDC37, KRT80, UBE2I, EEPD1, PPBP, SPATA20, SMYD2, RPS2, COPRS, SLC29A4, CAMK2G, TWF2, RBPMS2, TXN2, STMP1, CHCHD6, RPL36A, PCED1B, FSCN1, GALNT2, RPL5,
ANGPTL4, RASSF7, MYH14, MYBL2, HMG20B, CDCA4, TPM2, ARL6IP4, PPP1R14A, MGLL, EEF1D, FAM20C, CSNK1G2, PHLDA3, BTN3A3, RAB13, CDC20, SNX20, SLC25A5, UBL7, C1orf122, MAP7D1, LOC112694756, RPS13, GPNMB,
BARX1, METTL9, TAPBP, TRAPPC1, SH3BGRL, NUDCD2, LRRC4B, PSMA7, NUP93, BMP1, CDC42EP3, CIDEC, CENPN, GSTM4, RPL13A, ACKR3, ATP5F1D, FIBP, C1S, CLEC11A, RPL23, GSTP1, LSM3, MRPL52, SOCS2,
KRT7, JOSD2, BOLA3, POLR2J, MT1F, TMEM14C, POLR2I, PMF1-BGLAP, TACC3, PFKL, NUSAP1, SASH3, SERPINE2, SLN, METTL26, ANXA3, ATL3, SCAF1, ATOX1, TAGLN, EPHB2, RIPK4, GFOD1, RAB7A, NCF2,
PDLIM7, MT2A, PGRMC2, VN1R5, HTRA1, MXD4, NUBP2, HSD11B1, DCTN3, RBMS3, SULF2, HNRNPAB, GNG4, NLRP4, GLP2R, HPCAL1, ANTKMT, TNS1, PLAU, COX4I1, PYGL, MTCH2, ATP6V0C, CLASRP, CBX3,
TMEM14B, PSME1, COMMD4, RND1, PRR11, GPAA1, HTR1D, PEBP1, CCDC92, MTCH1, SRI, TPM3, CD59, LAMB3, TP53I3, PDCD5, ZNF880, BCKDK, NIBAN2, R3HDML, SAC3D1, NDUFS5, MAN2B1, HOMER3, TPT1,
MRPL33, RELL1, EFEMP1, ADAM15, PIGY, SLCO2B1, TP53RK, IGFBP4, UGT1A9, CTXN1, SERF1B, RAD51, MAPK9, UBE2T, GABRE, PLSCR3, STOM, KIRREL3, VPS72, ATP6V0E2, PDXK, CORO2B, SMTN, ECE1, ELF4,
ALDOC, SETD6, WNT5B, RANBP1, POMP, AKR1B1, ESAM, NIPSNAP3A, EEF1A2, LRIG1, PTOV1, DKK3, HSPB1, TPI1, ZFTRAF1, PDAP1, ADAM19, GALNT18, EFHD2, CD151, COL4A1, THOC6, TCEA2, RBIS, SYNC,
CDT1, CD63, P3H3, RNF121, DCTPP1, S1PR5, TBCA, HMGN2, OTUD5, MXD3, TIMP2, CCM2, MEA1, CUEDC2, CDK4, UNG, HNRNPD, ENDOG, LCE3D, LACTB2, IFI44, NTAN1, PKMYT1, POLD1, RPL27A,
SCD5, PALMD, TPGS2, MYL6, SLBP, RHOBTB2, RBX1, ATP6V0D1, AOX1, CCDC12, ZNF362, C1QTNF1, STMN1, EEFSEC, CNN2, ATP5PD, DBN1, HPRT1, CROT, ANTXR1, PCLAF, C1QBP, SNX10, CMC2, ITM2B,
CITED4, PDLIM1, LRRC45, RDH5, IFT52, CAV2, LOXL2, PALM, INO80C, LSM12, FSTL3, GUCD1, HOXB7, HPGD, CAMK1, COPS9, TIMM17B, DTL, NDUFB10, ADD2, EPN1, RNASEK, FBP1, S100A3, DNM1,
XPNPEP3, CSNK2B, EVX2, LTBP3, CARHSP1, MRPS6, TK1, WIPF1, EPS8L2, ERH, NAXE, PDK2, GRB7, PSMB3, LSM2, GSDMD, THYN1, TIMM8B, SSBP2, CCDC124, CTSH, CPNE1, MTARC2, AQP9, VIM,
ARF5, LTBP4, DEPDC7, LSM5, NSFL1C, GGT1, CAPZB, NOC4L, NF2, RPL29, TRAM1, HDGFL2, GALE, MPLKIP, ELOC, LRP3, CHCHD2, PREX1, ETFB, FKBP1A, SOD2, ADM, SAMD1, CST3, CADM1,
TCEAL6, TDRD6, COL4A2, TMEM9, ACSF2, GPX3, COL6A1, MRPL58, COX5A, UNC119, RPS28, ADCK5, SEPSECS, CD9, LGALS3BP, TPRA1, RPL35, STBD1, NCBP2AS2, XAGE1A, ACAA2, IMMP1L, LEPROT, TMEM14A, IFI35,
NDUFA6, STK17B, CCNB2, TMSB10, SLC66A3, MRPL43, PTRHD1, HCFC1R1, HLA-DQB2, IMPA2, RTL8C, MACROH2A2, ADGRG1, ZNF358, TNFRSF1B, C12orf75, HIKESHI, FAM177A1, UGT1A7, RPL12, NDUFS8, OAZ1, TPM1, RPL21, STUB1,
GYPC, MARCKSL1, ST3GAL4, CENPH, DPYSL5, TSPAN2, LRFN4, BIRC5, H2AX, TRIR, TRIP10, CCN2, TAF10, UPK1B, SMIM29, KCTD17, CDA, CD74, ENY2, NDUFS6, RPS5, PGAM4, H1-10, APOL2, TGFB1I1,
IFI27L2, MS4A7, NRP2, CDIPT, CAVIN1, PLA2G7, AP1M2, ZNF428, AURKAIP1, UBE2C, TRIP6, ACTN4, PMEPA1, CHLSN, FAU, CXXC5, DDX39A, COMMD6, UBL5, TACR1, PRRG4, DTD1, C1R, GSDME, RGS9BP,
MMP24OS, GPRIN1, RBFA, DUT, TSR3, SIGIRR, LILRB2, PRXL2B, PPP1R14B, AURKB, RPS14, MRPL13, CLTCL1, XTBD1, ACOT7, S100A10, ATP5MK, TMEM132A, TCEAL9, ADAMDEC1, DRAP1, RPS21, TUBB3, COA8, NDUFA13,
SNRPF, TSPAN10, GKN2, MDGA1, NT5C3B, NICOL1, SELENOH, PANX2, BASP1, FSTL1, TSPAN5, CDH2, SLC25A1, RPLP1, COL18A1, SMARCD3, APBB1, PPP1CA, UBE2D2, PRSS23, POTEF, GUK1, BNIP3, CAV1, SELENOM,
HSD17B11, ARLN, OBSL1, ITPK1, APBB1IP, ARL15, PDPN, NDUFS7, C1QTNF6, RPL32, ST13, TOMM22, MAD2L2, MEIS3, SLC2A4RG, RPL41, RUVBL2, TCF7L1, RPS27L, ATP5MC3, SLC25A39, DOK7, CA9, SAT2, ANKRD9,
COX16, IFI6, TXNDC17, SPOCK1, SMAD7, RHOC, PTS, ZYX, C10orf90, RNASE6, CLMB, CMC1, AOAH, MGST3, MPEG1, KIF1C, GALNT17, PTMA, HLA-DRB4, EMC4, PFN1, CACNB3, DSTN, SEM1, PHETA1,
BRMS1L, MZT2A, RPL18A, TBCB, BCKDHA, CEP89, OGFR, DCXR, POLE4, GGCT, MFGE8, IGFBP7, ITGBL1, AFAP1L2, UBE2L3, PIK3AP1, TGFBR1, MPC1, SRRM3, TIMM13, ACP5, GNAI2, DHFR, SLC25A4, RPS19,
SLC6A8, RRAS2, CACNG4, RAB34, RPS25, RFC2, CCL3L1, ZCRB1, DCDC1, ITGB6, UQCRB, SRSF9, NUTF2, ENO1, GFUS, B2M, MSRB2, LAMTOR1, RPL3, RPS7, MPHOSPH6, TUBA4A, RPP30, RPL19, COX8A,
CNN3, MUC3B, C9orf40, HLA-DRA, IDH3B, BCL7C, UQCRQ, PFDN1, SYDE1, LINGO1, MEMO1, AKR1B10, MRPL40, CLDN2, WDR54, COL6A2, POLR2F, KSR2, PXDC1, PPP4C, TAFA5, ESD, PTPMT1, RABL6, RPL37,
DOK1, FLYWCH2, EN1, PPDPF, DGCR6L, CDC123, FNDC4, DMTN, CUX2, SNF8, NFU1, UQCC3, ZDHHC24, SPDL1, SUMO2, CADM4, RNF5, CKLF, SF3A2, RPS16, MOB4, PHPT1, RNASET2, GTF3A, MED25,
TUFT1, FCGR3B, RHBDL3, SGK1, RER1, COX5B, ROMO1, APBA2, CENPX, SAP30BP, CCDC137, DEGS1, CHMP1A, CCDC80, APRT, TGFBI, ZDHHC12, LCP2, H3-3B, ATP13A2, PFN2, SLC75A1, YWHAQ, TRIM16, PABPN1,
FKBP8, MPG, ZFYVE21, NPPC, RAB5IF, MGST1, CENPT, PDCD1LG2, SIGLEC1, UBAC1, RPA3, ANAPC15, DPEP3, ARPC4-TTLL3, CERS4, CD58, TMA7, SLC25A6, S100A9, NDUFA2, CAMSAP3, DDAH2, ADI1, RPS3, BAAT,
JPT1, PEPD, NOP53, SPAG7, H2AZ2, SKP1, PGAP1, NSA2, TMEM59L, ARID5A, L3HYPDH, LACTB, APOO, OR51I2, ADAMTS10, P4HA3, EIF3F, CRYAB, MRPL41, RPUSD1, CPNE2, UFC1, OTULINL, SYNGR1, HUNK,
CDKN2C, PTHLH, GAS2L1, CSRP1, OLFM2, MRC2, C1orf146, RRM2, RPL39, COMMD3, TMEM98, GALK1, RNF130, DDB2, IGFBP3, PRR5, TM4SF4, RPS20, NDUFC2, TRIM28, THAP4, RTN4R, AKR7A2, PLEKHJ1, HMGB2,
NTMT1, E2F1, GLRX5, VMA21, PCBP4, PCSK1N, TALDO1, MRPL23, CD86, CIAO2A, RAB4A, CAMTA1, RPS10

Down-regulated or lower (1039):
KDM4C, SASH1, NOL6, ZBTB5, GRPEL2, EML2, SLC45A4, CHD6, KIF1A, SCAF4, RCOR1, EHF, TTC17, NRCAM, BMP4, CHD8, NFAT5, SCNN1A, IARS1, GCN1, ABI2, GABRA2, PARP4, SARS1, TNPO1,
TLK2, SYNRG, OTUD7B, SEC23IP, CORO2A, POFUT1, FBXO31, ATP7A, ANAPC1, SMURF2, SH3PXD2A, OTUD4, BAZ2A, FGB, DLG5, DUSP4, LONP2, AMMECR1L, MYO9A, PRKDC, MFN1, EXT2, KDM5C, AGTR1, MYOF,
CYP4F11, CDC23, PLXNC1, MYO18A, GAB2, PTPRH, THSD4, URB2, MKI67, RHBDD1, CP, ENTR1, UBA2, WDR82, DDI2, SCRN1, NUDT3, NSD3, GGA3, PSEN1, CFAP73, KIF5B, ARHGAP29, MAPK6, FAM168A,
SNX19, TBC1D12, PAPPA, TNNT3, CASC3, GIGYF2, SYNJ2, EP300, NTS, MED13, KCTD7, AVL9, THBS1, GKN1, ZNF331, GDF15, LARS2, GEMIN5, ASXL2, PRPF38B, ARHGEF7, TMEM67, BANP, IRF2BPL, ACAD10,
FOXO3B, EDNRB, HIPK2, UBXN7, RPS6KA3, MARS1, HNRNPLL, MARF1, DPF2, NOMO2, USP53, RNF10, TASOR2, EIF1, LPIN1, AGO2, NOMO1, CTDSP1, CNST, POLR3D, BAG5, SZT2, KMT2A, HNRNPR, C2CD3,
RRP12, ATF7, FGD6, PTPRM, LARP4B, CEP120, FAM168B, CELSR3, ATP8B1, SEMA3C, FRAS1, NUP98, TFCP2, ETS1, PLS1, FZR1, KMT2C, NCOA3, ADH1C, CDKL5, MAP4K4, ONECUT3, DOCK1, STAU2, NPPC,
ITGB5, CRTC3, ERMP1, ERC2, ISG20, BRIP1, CLU, GRB10, KRT13, GPD1L, GPAT3, NRDC, ST3GAL1, RTN4RL2, TRAK1, IPO8, FYCO1, KRT78, KAT6B, MDN1, HIVEP2, TRNP1, DDX55, MIA3, CEACAM5,
BORCS5, NCOA6, CES2, PHF8, SPECC1L, MANSC1, NOMO3, CRYBG3, ANO6, KIF3B, TACC2, OSMR, CPLANE1, LPIN2, PMS2, CNOT1, BICDL1, RPL7L1, FBXO45, NKAPD1, RABEP1, THRB, BSN, ATP8A2, SLC39A14,
KANSL3, MMP2, INHBB, UBP1, EXOC2, RTEL1, YEATS2, EPRS1, NOP14, ANKRD27, F2RL1, PEAK1, MTMR4, TBC1D8, PPIP5K2, ABCC5, PDPK1, CTC1, SNRNP200, FOXJ2, LSR, CD46, HERC2, ZNF236, IARS2,
PTPRJ, AK8, ARHGEF12, LRATD1, RNGTT, ZCCHC8, MUC5AC, NUP153, WDR59, KIF16B, CRNKL1, DPY19L4, COBL, CPEB4, ZNF248, IFRD1, OGT, FN1, GTPBP2, RBM5, ATG2B, SBF2, RNF40, CUL4A, GOSR2,
DKC1, KDM2A, CTNND2, TACC1, SLC23A1, MAP3K5, DDX3X, WDFY2, SIPA1L3, WWC2, DAPK1, RALGAPA2, CAPNS2, AKAP10, SUSD2, DYNC1H1, CYSLTR2, BAIAP2L1, BLTP3A, MAPK14, INTS3, NTN4, ATMIN, KDM5B, EZH1,
SMC1A, DNMBP, RHOBTB1, TBC1D5, RABL3, SH3D19, LUC7L2, ANKRD28, BPIFB1, RIC1, SRRM2, TOM1L1, LRRFIP1, SETD5, GLE1, ZFP91, STRN, XBP1, SOX9, WNK1, DYNC1LI2, SLC38A2, WDR7, OXNAD1, SACK1G,
AHNAK, ARID2, CLCN3, ATP2B4, HERC1, PRKCSH, NARS1, ETV4, CERS6, SLC1A5, PYGO2, ARHGAP5, KNOP1, ARIH1, HELZ, SEC24B, NBR1, TPCN1, ZNF664, CRKL, ADAR, TARS1, CCDC88C, TUBGCP3, DNAJC14,
LONRF1, DNAJC6, TANC2, CDC42BPA, TCF12, MYO5C, KIAA1671, WASF2, PCNT, PAFAH2, ENPP1, PPM1L, SETD7, DDIT4, FOCAD, ATP9A, PIGA, ANKEF1, ATAD2B, NSD1, URB1, MED23, A1CF, DCTN5, KDELR2,
SIDT2, ANGEL1, DENND3, KRT15, EIF2S2, AHCYL1, CACNA2D1, DIS3, MYEOV, PRRC2B, MTNAP1, CREBBP, ICE1, AHNAK2, USP6NL, ARHGAP19, LRBA, UVSSA, MEF2A, IGSF10, CAND1, CYP2S1, COL26A1, EIF4G3, ZNF512,
PYGB, USP33, CACNB4, ALCAM, EPB41L5, FAM107B, RBCK1, KDM4A, PCF11, ZNF37A, GZF1, CKAP5, VSIG10L, SPDEF, ZNF558, GAP43, PM20D1, ARMCX5, SLC35E2B, ZBED4, CNTNAP3B, ESYT2, TBC1D14, FKTN, DUSP6,
DSPP, PHACTR4, LPGAT1, ATF6, PKP4, PPP2R5B, ANKRD33B, SECISBP2, ERLIN2, ABCC1, MKLN1, ZNF778, GON4L, VASP, CLCN5, SUPT6H, IGF2BP3, APP, FAT1, BCAT1, ETF1, IQGAP1, STK4, EVC, SH3BP4,
TENM3, RAB37, LAMB1, PMAIP1, XPR1, RAB39B, LARP1, KCTD20, PIP5K1A, IPO7, PPP4R1, LMTK2, JRK, PTCD3, LARP4, HFE, BCL6, CSNK1G1, CEP350, PEX26, PDE8A, MYO1E, NIPBL, SPAG9, SLC7A1,
UTP20, PPIP5K1, CAPRIN1, MAOA, CAMK2D, FGA, NSUN2, BIRC6, CCDC47, ATIC, PRKCA, MTMR3, DIP2B, NCBP3, SUGP2, PLEKHH1, DNHD1, TFAP2C, DAND5, TRIO, AMOTL1, EIF3A, USP34, S100P, KIF21B,
LAMC1, TMEM164, CNTN1, MYADM, MAFG, THRAP3, F2R, ZBED6, EIF4B, GPR107, EP400, STEAP1, SPIRE1, ZNF696, SLC12A2, GOSR1, SMOX, ITGA6, YPEL2, SPOP, PCNX1, PREPL, EHMT1, PPP1R11, UTRN,
NT5E, DDX17, LRRC28, RNF213, ZNF473, YLPM1, PTPRU, CNTNAP3, RNF13, ZFAND5, PLCH1, LRIG3, APBB2, FMNL2, REST, ITPRID2, HIPK1, RNF19B, CDK13, ALS2, TNFRSF10B, CARS1, MRPL10, STRA6, TNFRSF21,
RTL6, SRSF8, FAIM2, CBL, CCDC186, SPOPL, CAMSAP2, FBXW11, ISLR, ZNF507, ABL2, IGF2BP2, ZNF543, LRCH3, ARHGAP35, THSD7A, NAT10, NT5C2, WDR35, PJA2, STX16, DHX33, SEMA4G, ZNF561, SPTY2D1,
SREBF2, VIRMA, AP2B1, XPO5, DELE1, SLC38A1, WDFY3, C9orf152, CLBA1, RBM19, F2RL2, HMG20A, SHROOM3, ZBTB40, PRPF4, SH3BP2, SLTM, EDEM3, NIPA1, TP53BP1, MAN1A2, SNX30, IGF2R, HEATR5A, RBM20,
SLC6A9, AREL1, ZFYVE26, STXBP4, STT3B, UBR4, CTSC, CHD4, PCK2, CMTR2, CEP164, PPP1R9A, UBQLN1, TRIM8, NFKB2, UHRF2, CPSF2, SEPTIN11, PRRC2C, RNF41, TNFSF15, GCLC, POF1B, PRPF8, SMAD4,
SLC25A36, ZKSCAN1, ENTPD6, SLC35D1, PLA2G4A, MCU, UBE4A, TNKS2, LDLRAD3, ANKFY1, TBC1D9, TGFBR2, GRK3, HUWE1, YJU2B, NCOR1, ARHGAP26, HHIPL2, ARHGEF28, USP24, EMC1, GAPVD1, UNC13B, ATRN, SERINC5,
CSNK2A2, NOTCH2, PRR14L, CCNJL, KHNYN, CCPG1, SERINC3, GOLGA8A, CYB5D1, TRRAP, DOCK5, SLC1A4, IPO9, EGFR, SLC4A11, MAN2A1, GBA2, NEO1, NEDD4L, RHOB, POLR1B, PPP1R12B, MFHAS1, SERPINA1, DIXDC1,
PIK3CB, ODF2, MYO10, GALNT15, PTN, GSE1, LHFPL2, ARID1A, AFF4, CLDN1, ZSCAN29, CMTM4, MINDY4, NLN, ASCC3, WASL, RERE, MARCHF6, PJA1, SSRP1, MLLT10, SERPINB8, AFDN, EPHA2, CACNA1H,
AQP3, ADSS2, SAV1, UBE4B, EXOC4, ZNF260, ZNF609, TEX2, KIAA0319, NCR3LG1, NF1, TMEM140, CLMN, ABLIM1, SLC4A7, MAML3, KLF2, SPRED2, UBE3B, TAF2, ZFYVE9, ARHGAP32, LIMD1, PBX1, TRAPPC11,
RPN2, SRXN1, KLF13, CD44, VPS8, PSME4, SDK2, DKK1, THADA, SGPL1, CHAMP1, LRP6, TOR1AIP1, PRG2, UBN1, ITSN2, KAT6A, PBRM1, TBL1X, CLINT1, LRRK2, SLC25A13, IPO5, STRBP, NUB1,
PUM2, SUSD6, NBAS, DCBLD2, TFRC, RBFOX3, KMT2D, ITIH2, SLC9A2, BCL2L13, SLC39A9, RAP1GAP2, KIAA0753, LIPH, CD109, RPRD1A, INTS6, CLASP1, ZBTB11, NOLC1, MBTPS1, IBTK, FAM120A, HOMER2, TNRC18,
CYP3A5, AFTPH, ATP6V0A1, ATP2B1, GRIK5, DMXL2, KMT2E, BLTP2, ANKRD17, KRTAP4-4, CLTC, FOXQ1, KIF1B, ST3GAL5, AKAP13, JUP, SIPA1L2, ADGRG6, COL21A1, GANAB, USP25, MECP2, CSGALNACT1, PTPN11, ZZEF1,
MAP3K20, NOC3L, HMGXB3, MON2, TAOK1, MIURF, PLEKHH2, NRBF2, DIAPH1, RAD17, HIP1, BAZ1B, PRKAR2A, USP4, AEN, SORT1, INPPL1, MED14, TGFBR3, TBC1D30, NKTR, NPAS2, SEL1L3, PDCD11, ZNF142,
DMWD, AARS1, LIPI, ACACA, SERPINA2, LRP10, ZC3H7A, PEG10, SRCAP, PARP6, ZNF343, TGOLN2, MTOR, AQR, RBM28, RDH10, CLOCK, YARS1, ARRDC2, MON1B, DLG1, MACF1, ASAP2, GPT2, ABHD2,
TERF2, ASB4, XPOT, NDEL1, NIT1, RFX7, ASH1L, USP7, EML4, WIPF2, PRNP, SMG7, ZFAND1, NFE2L1, ZNF618, POM121, CARMIL1, PUM1, PGPEP1, MICAL2, CEACAM6, CNOT10, MPZ, KIF21A, DCAF6,
BFAR, YIPF6, ATF4, CFH, FLCN, FRYL, ATP11A, RTTN, SLMAP, ASNS, HECTD1, CHAC1, LOC102724560, FBXO34, TANK, TXNRD1, TRIP12, KLHL30, CCDC97, GIT2, SVIL, MTBP, COL12A1, HNRNPU, EHBP1,
CES1, NIN, KIAA0513, GARS1, MLPH, KMT5B, CES5A, VIPAS39, NFYA, ARL4C, USF3, SF3B3, NSF, IQGAP2, SMARCAL1, RBM15, ABCC2, CLIP1, TMEM209, SPG11, PRKCG, PHKA1, NUMB, CCDC93, PSG6,
POM121C, SAMHD1, ADIPOR2, TRPM7, ERLIN1, THUMPD3, QTRT2, SEC16A, USP32, DUSP3, ADAM17, KIF13B, TIRAP, FCGBP, RASSF6, TTC39B, SMCR8, LGR6, TUT4, CHD7, OXSR1, GTF3C4, WDR3, HECTD4, CORIN,
ABCC3, VPS13D, RALGAPB, RICTOR, LMO7, UBXN2B, PAPOLG, PACC1, RRN3, PACSIN2, TEP1, DCAF1, MTHFR, LAMA4, NBPF12, ZNF106, NBPF1, ALDH1L2, SLC2A3, MPG, ITGA2, NUP205, PHGDH, MTRR, USP9X,
GART, ASPH, PKD1, C21orf91, COG3, ZNF534, ABCG2, MST1R, MCM3AP, AP1G1, ARHGAP21, POC1B, ADAM10, R3HDM1, TMEM131, HEATR1, SON, NUFIP2, DNAJC13, CNNM4, ATXN1L, DENND4A, MBD4, RGPD1, CHDH,
PSAT1, MYT1, ERN1, ZFR, RAPH1, LARS1, RAB31, ARFGEF2, POLR1E, RAD50, PVR, FGG, BICRAL, HSPA9, DENND5A, LZTFL1, KRT4, MTHFD2, KIDINS220, NDUFS1, TRIM44, DBF4B, SPTBN1, KIAA1217, MTHFSD,
FLNB, SOCS4, SETD2, TCF20, HILPDA, SETX, SCN8A, GLG1, BMS1, FAF2, HEATR5B, CD55, INTS2, PRKAB2, EZR, GRIPAP1, SPX, HIF1AN, MORC2, SMOC2, AREG, ISG20L2, DNAJA3, NPC1, VCAM1,
UGGT1, PIGO, POLR1A, WDR26, EIF4G2, RB1, MDC1, KPNB1, MGA, GPX2, ZBTB48, SLC9A7, PCYT1A, GCC1

Gene list: GSE193541 1 V 2 NIFURTIMOX HUMAN
Study: GSE193541
